# CPC012 MCF7 24H-BRD-K28610502-10.0

Organism: Homo sapiens
Source: Enrichr library LINCS L1000 Chem Pert
Set type: genes differentially expressed after treatment with a drug or compound
Resource: https://clue.io/

Up-regulated or higher (84):
- ITGB3 (integrin subunit beta 3)
- CCR9 (C-C motif chemokine receptor 9)
- EDA (ectodysplasin A)
- FERMT2 (FERM domain containing kindlin 2)
- SMC1A (structural maintenance of chromosomes 1A)
- LMO4 (LIM domain only 4)
- NBR1 (NBR1 autophagy cargo receptor)
- JPT2 (Jupiter microtubule associated homolog 2)
- MAP2K2 (mitogen-activated protein kinase kinase 2)
- CDKN2A (cyclin dependent kinase inhibitor 2A)
- BGN (biglycan)
- FOXC2 (forkhead box C2)
- APEH (acylaminoacyl-peptide hydrolase)
- EDEM3 (ER degradation enhancing alpha-mannosidase like protein 3)
- EHMT1 (euchromatic histone lysine methyltransferase 1)
- AMACR (alpha-methylacyl-CoA racemase)
- ALG12 (ALG12 alpha-1,6-mannosyltransferase)
- H2BC8 (H2B clustered histone 8)
- CTAGE11P (CTAGE family member 11, pseudogene)
- CTBP2 (C-terminal binding protein 2)
- CACNG5 (calcium voltage-gated channel auxiliary subunit gamma 5)
- PRPF18 (pre-mRNA processing factor 18)
- CWC25 (CWC25 spliceosome associated protein)
- BHLHE40 (basic helix-loop-helix family member e40)
- NCR3 (natural cytotoxicity triggering receptor 3)
- CLN8 (CLN8 transmembrane ER and ERGIC protein)
- ATRAID (all-trans retinoic acid induced differentiation factor)
- MEIS3P1 (Meis homeobox 3 pseudogene 1)
- CACNB2 (calcium voltage-gated channel auxiliary subunit beta 2)
- MTMR7 (myotubularin related protein 7)
- UBQLN2 (ubiquilin 2)
- ATXN2L (ataxin 2 like)
- TMEM59L (transmembrane protein 59 like)
- CHST3 (carbohydrate sulfotransferase 3)
- GYS1 (glycogen synthase 1)
- DTNA (dystrobrevin alpha)
- RAC2 (Rac family small GTPase 2)
- ADCYAP1 (adenylate cyclase activating polypeptide 1)
- CDC14A (cell division cycle 14A)
- GABRB3 (gamma-aminobutyric acid type A receptor subunit beta3)
- CEP72 (centrosomal protein 72)
- ETV2 (ETS variant transcription factor 2)
- CTRB2 (chymotrypsinogen B2)
- MT1G (metallothionein 1G)
- CASQ1 (calsequestrin 1)
- DKK3 (dickkopf Wnt signaling pathway inhibitor 3)
- PKP3 (plakophilin 3)
- ADH5 (alcohol dehydrogenase 5 (class III), chi polypeptide)
- CDK12 (cyclin dependent kinase 12)
- IQGAP1 (IQ motif containing GTPase activating protein 1)
- APOE (apolipoprotein E)
- CAPRIN1 (cell cycle associated protein 1)
- PPIL2 (peptidylprolyl isomerase like 2)
- FDFT1 (farnesyl-diphosphate farnesyltransferase 1)
- ATP2B1 (ATPase plasma membrane Ca2+ transporting 1)
- HAVCR1 (hepatitis A virus cellular receptor 1)
- NOSIP (nitric oxide synthase interacting protein)
- ARHGEF2 (Rho/Rac guanine nucleotide exchange factor 2)
- GTF2H3 (general transcription factor IIH subunit 3)
- APEX1 (apurinic/apyrimidinic endodeoxyribonuclease 1)
- CRISP1 (cysteine rich secretory protein 1)
- CALM1 (calmodulin 1)
- CYLD (CYLD lysine 63 deubiquitinase)
- FGF5 (fibroblast growth factor 5)
- ARHGAP11A (Rho GTPase activating protein 11A)
- CDC40 (cell division cycle 40)
- HEMK1 (HemK methyltransferase 1, mitochondrial release factors N(5)-glutamine)
- TCERG1 (transcription elongation regulator 1)
- DCAF6 (DDB1 and CUL4 associated factor 6)
- CEP76 (centrosomal protein 76)
- ASRGL1 (asparaginase and isoaspartyl peptidase 1)
- HTR5A (5-hydroxytryptamine receptor 5A)
- STK10 (serine/threonine kinase 10)
- CEP104 (centrosomal protein 104)
- CFH (complement factor H)
- CPNE6 (copine 6)
- SH3BP5 (SH3 domain binding protein 5)
- CA5BP1 (carbonic anhydrase 5B pseudogene 1)
- DPM2 (dolichyl-phosphate mannosyltransferase subunit 2, regulatory)
- ASIC2 (acid sensing ion channel subunit 2)
- ARID5B (AT-rich interaction domain 5B)
- PPP2R5D (protein phosphatase 2 regulatory subunit B'delta)
- KCNN4 (potassium calcium-activated channel subfamily N member 4)
- DDX18 (DEAD-box helicase 18)

Down-regulated or lower (79):
IKBKE, ACTR5, ACTB, DEGS1, JMJD6, SATB1, GPX7, ATP5MG, ARL1, CPOX, FXYD3, PHC1, DUSP4, RETREG2, ASTN1, CILP, CHST3, ABHD5, KIFBP, AMH, BACH1, PAFAH1B3, CDC14A, AGGF1, ZC2HC1C,
ACTA1, P4HA2, BRCA2, ACOT13, DDX27, AGK, BABAM2, CXCL2, TIMM17B, CNOT4, FLJ11292, PKIG, DAXX, CCDC33, EID1, DUSP3, EIF4EBP1, FOLH1, CR2, EED, FLAD1, COCH, TGFBR2, AMD1, PLEKHH3,
ALOX12B, GUCY1A2, ANK2, ADGRE3, CES3, MAPK13, CYP2C9, ADCY1, FOXJ3, FUT2, LSR, CHRNA4, GAP43, ST3GAL5, STAT5B, DBN1, CMA1, SACK1E, GFI1B, ATP6V1D, ALDH6A1, FEZ2, ADAM5, ASGR1, HSPG2,
CENPA, ALOX12, BTD, BCL6
